Gene list: Facilitates Quantitative Eg7-Cafs Mscs GSE141199 1
Species: Mus musculus
Database: Enrichr library RNAseq Automatic GEO Signatures Mouse
Study: GSE141199
Set type: genes differentially expressed between conditions of a GEO RNA-seq study

Up-regulated or higher (250):
Furin, P4ha3, Atp8b1, Dennd4a, Tagln, Kdm4a, Tprg1l, Kazn, Smim1, Nfasc, Cntfr, Fes, Gm2163, Myog, Kctd15, Hmgcr, Tead3, Cntn2, Col6a3, Irgq, Ar, Cdh10, Myh1, Nkd1, Gng8,
Aldh1l1, Col3a1, Dennd2a, AU040320, Prelp, Vasp, Arfgap3, Ptpru, Tcfl5, Aacs, Popdc3, Tnik, Flt4, Cdkl1, Itga1, Vat1, Pgpep1l, Kif21b, Slc36a1, Osmr, Prr13, Tmem200b, Hic1, Svep1, Klf15,
Tbx5, Nynrin, Lingo1, Morc1, Gfpt2, Ccdc8, Mndal, Pkdrej, Ric8a, Limch1, Clic4, Aoc3, Pygl, Slc27a6, Slc2a1, Ifi205, Maged2, Sh3bgrl3, Selenon, Mst1r, Cndp2, Hspg2, Ece1, Stk40, Pbx1,
Dnajb3, Tmem50a, Pcdhga12, Cd36, Sec24d, Lrrc9, Rem1, Slc6a9, Myl1, H2-Ab1, Lasp1, C2, Hoxd4, Smpdl3a, Wdr81, Kif1a, Rhoq, Myh3, Zfp618, Popdc1, Hoxd8, Isoc2b, B4galt7, Nacad, Slc44a2,
Sdk1, Rnf208, Dnmt3l, Capzb, Rassf6, Nova1, Zfp783, Lama4, Wdtc1, Mmp11, Manba, Dcaf12l1, Aspn, Maob, Spata6, Adamts1, Pcsk9, C1qtnf2, Pcdhgb2, Ackr1, Gm28230, Pcbd1, Fam174b, Scrt1, AI607873,
Nefm, Lix1l, Ctxn1, Dppa2, Numbl, Nherf1, Mymk, Fzd4, Casp1, Herpud1, Arap1, Grn, Prex1, Ugt1a7c, Zfyve1, Cdc42bpg, BC021891, Acvrl1, En1, Gns, Trib3, Fam76a, Pcdhga10, Gab2, Irx1,
Adcy4, Plod1, Pla2r1, Nlrp5-ps, Hoxd9, Shfl, Myl9, Man1c1, Slc2a5, Zfp575, Sort1, Map7d3, Ppp1r3b, Calm3, Kcng2, Lama2, Cyp2j9, Ecscr, Ddit3, Agbl2, Pcdhga3, Tns1, Col8a1, Adcy5, Ebf1,
Bsdc1, Pcdhga5, Abca6, Csgalnact1, Isyna1, Fxyd6, Arhgef25, Garem2, Tfpi, Lrrc75a, Gm5559, Gbx2, Ypel5, Pfkp, Jak2, Nectin2, Tbxa2r, Lmod1, Tnfaip2, Trim46, Mamdc2, Pcdhga7, Spta1, 2200002D01Rik, Ablim3,
Dact3, Pde11a, Agtrap, Slc9a4, Npc2, Ski, Mapk3, Mcoln2, Ptx3, S1pr3, Cd55, Leprot, Gal3st2, Prss23, Plxna4, Pcdh9, Lca5l, Acvr2a, Dok5, Plac8, Duxbl1, Phactr1, Il1rap, AC152063.15, Runx1t1,
Spsb1, Pcsk5, Gm12033, Ch25h, Phyhd1, Tlcd2, Stk26, Gm3883, Ccl7, Adamts7, Ccng2, Rnf19b, Adam12, Slc19a3, Rbms3, Prxl2b, Crispld2, Spaca1, Phldb2, Lsp1, Lgi3, Zdhhc14, Ldb2, Bhlhe22, Stx2

Down-regulated or lower (250):
1700012B09Rik, Aarsd1, Adsl, Akr1c14, Ank, Ankle1, Anxa8, Arl6ip5, Arsj, Atad2, Atad5, Aurkb, Bard1, Bloc1s6, Brca1, Bub1b, Caprin2, Casp8ap2, Cavin4, Cbx7, Ccna2, Ccnf, Cd34, Cdc25b, Cdc6,
Cdca7, Cdt1, Cenpm, Cep152, Cgas, Chaf1a, Chaf1b, Chst3, Chtf18, Cisd1, Ckap2l, Clcf1, Cnksr3, Cntrob, Col20a1, Cse1l, Cstf1, Cyc1, Cyp1a1, D630045J12Rik, Dctd, Ddx11, Dhfr, Dis3, Dlk2,
Dlx1, Dnmt1, Dock8, Dscam, Dscc1, Dsn1, Dusp5, E2f7, Efna1, Emg1, Enkd1, Enpp1, Esd, Espl1, Exosc8, Fam111a, Fam180a, Fancd2, Fancm, Fbxo5, Fen1, Fignl1, Fkbp4, Fosl1, Foxd1,
Galnt13, Gen1, Gfm1, Gins1, Gins2, Gins3, Gm3055, Gmnn, Gpatch4, Gpd2, Gtpbp1, Hells, Hlx, Hmgb1, Hmgb2, Hoxa10, Hoxa9, Hoxc11, Hoxc13, Hspa14, Hsph1, Ilf2, Incenp, Ints3, Iqgap3,
Irak1, Isy1, Itga3, Kansl2, Kcnf1, Kif18b, Kif21a, Lctl, Lgals3, Lmo7, Lsm8, Ltbp1, Lyar, Mab21l2, Mcm10, Mcm2, Mcm4, Mcm5, Mcm7, Mcm8, Mdc1, Melk, Met, Metap1d, Mgme1,
Mllt1, Mmp24, Mms22l, Mpp2, Mre11a, Msh2, Msh6, Mthfd1, Mybl1, Myef2, Ncapd2, Ncapd3, Ncaph, Neil3, Net1, Nolc1, Nop56, Npr3, Nptxr, Nqo1, Nsd2, Nuf2, Nup155, Nup43, Nup85,
Nusap1, Nxt1, Oip5, Orc5, Orc6, Osbpl3, Pa2g4, Paip2b, Pbk, Pcna, Pcsk4, Pds5b, Pfas, Pfdn4, Pigt, Pik3cb, Plk4, Plxna3, Pmf1, Pola1, Pola2, Pold2, Pole, Pole2, Polq,
Rpa2, Polr1e, Polr3h, Ppid, Ppil1, Ppm1l, Prim1, Prkci, Prmt5, Prps2, Psip1, Ptprk, Rab27b, Rad51ap1, Rad54b, Raver1, Rbm38, Recql4, Retreg1, Rfc3, Rgs2, Rnf24, Rpa1, Rrm2, Rrp1b,
Rtel1, Ruvbl1, Sack1d, Scn3a, Senp1, Sgo2a, Ska1, Skp2, Slbp, Slc23a2, Slc30a4, Slfn9, Snrpb2, Snrpd1, Snrpd3, Snu13, Spc24, Sspn, Tbc1d4, Tcf19, Timeless, Tipin, Tk1, Tmem151a, Tmem209,
Tnfaip8, Tnfrsf12a, Tnfrsf19, Top2a, Tpx2, Ttc9, Ttll12, Tuba1c, Tubg1, Tubgcp6, Txnl4a, Uck1, Uhrf1, Unc13c, Vars1, Vars2, Vrk1, Wdhd1, Wdr46, Wdr76, Xkr5, Xpo4, Xrcc2, Xrcc6, Zfp263
